# GSE185519 6 V 7 GILTERITINIB HUMAN

Organism: Homo sapiens
Source: Enrichr library RummaGEO DrugPerturbations 2025
Set type: genes differentially expressed after treatment with a drug or compound
Resource: https://rummageo.com/

Up-regulated or higher (60):
TTC7A, MAP4K1, ATP6V1C2, PDK2, CES1, LINGO3, PRR33, BASP1, PLAC8, OFD1, ZNF433, TMOD1, PRPH2, SERPINB2, SERPINB10, HSP90B1, PBXIP1, AP1S3, IRX3, PLD4, ZNF556, OR1D2, TENT5A, TRAPPC2, GTF2IRD2B,
FYB1, MS4A6A, KIR2DS4, TMPRSS9, CALR, KIAA0930, GRN, RHPN1, ABCA7, CFTR, OR11A1, A1CF, DIRAS3, PRRG4, MFAP5, CXCR4, CACNA2D3, OBSL1, PYROXD2, MIMS2, CPM, PCDHA6, DPEP2, CTXND1, RUBCNL,
BLVRA, AOAH, HLA-DMA, MXD4, MAEL, TASL, KLK15, NCALD, MS4A4E, LHFPL3

Down-regulated or lower (319):
A2M, AARS1, ADAMTS14, ADGRG1, ADGRG3, ADM2, ALDH1A3, ALDH1L2, ALOX12, ANAPC10, ANK2, ANKFN1, ANKRD55, APBB1, APOL4, APOL6, ARHGAP6, ARHGEF2, ARID3B, ASNS, ASS1, ATF3, ATP10A, AXL, B4GALT3,
BANK1, BATF3, BCAT1, BHLHE40, BIN2, BIRC7, BMP6, C5AR1, CA9, CABLES1, CACNA2D4, CALCOCO2, CAMTA2, CARD9, CARS1, CCL5, CCM2, CCND1, CCND2, CCRL2, CD276, CD55, CD80, CD83, CD9,
CDC42EP1, CDH24, CDPF1, CEBPB, CEBPG, CECR2, CFH, CHAC1, CHMP5, CIART, CISH, CLDND1, CLEC5A, CMPK2, CSF1, CSRNP1, CT45A7, CTTN, CXCL11, DDIT4, DDX60, DLX1, DLX2, DPYSL2, DUSP14,
DUSP5, DUSP6, DZIP1, EGR1, EGR4, ENPP2, EPRS1, EPSTI1, ERRFI1, ETV5, EVI2A, EXT1, FADS2, FANCE, FCER2, FCMR, FDFT1, FMNL3, FOSL1, FSCN1, FXR2, FYN, GADD45A, GARS1, GATA2,
GBP5, GDAP1L1, GDF15, GGT5, GJA1, GNG8, GPR25, GPR3, GPR84, GPT2, GRB10, GSDME, GUCY2F, H2AB1, HEG1, HERC5, HERC6, HERPUD1, HIC1, HPCAL1, ICAM1, IER3, IER5, IFI44, IFI6,
IFIH1, IFIT1, IFIT2, IFIT3, IFIT5, IFNB1, IFRD1, IL18R1, IL23A, IL2RA, IL31RA, IL4I1, INAVA, INHBE, INPP1, IQSEC3, IRF1, IRF9, ITGB5, JDP2, JUN, KCNE1, KCNG1, KCTD15, KDM7A,
KIF21B, KIFC3, KLC3, KLHDC7B, KREMEN1, KRT81, KSR1, L1CAM, LFNG, LOC102724023, LOC102724560, LONP1, LPO, LRIF1, LYRM1, LZTS1, MAFF, MAFG, MAML2, MAN1C1, MARS1, MB, MFAP4, MFSD2A, MMP14,
MOV10, MTHFD1L, MTHFD2, MX1, MX2, MYC, MYH15, MYOZ1, NAB2, NES, NEU4, NFILZ, NKIRAS2, NLRP12, NR4A1, NTSR1, OAS1, OAS2, OAS3, OASL, OCSTAMP, OPN3, ORM1, OTOF, P2RX7,
PACC1, PARP12, PARP9, PCK2, PDGFA, PDP2, PEA15, PELI3, PER1, PHGDH, PIM2, PLAU, PLAUR, PLK3, PLSCR1, PLXNA2, PNCK, PPM1E, PPM1M, PPP1R18, PRDM13, PRR5L, PSAT1, PSPH, PTP4A3,
PTPN13, PVR, PXMP2, PYCR1, PYGL, QNG1, RAB43, RBCK1, RGCC, RGS1, RHOBTB3, RMC1, RNASEH2A, RNF145, RNF19B, RNF41, RPS6KA1, RPS6KA2, RSAD2, RTCA, S100P, SARS1, SBDS, SCN4A, SDC3,
SEMA3D, SEMA7A, SERPINA1, SERPINE1, SESN2, SGPP1, SHMT2, SIAH2, SIGLEC1, SLC13A3, SLC1A4, SLC1A5, SLC20A1, SLC25A25, SLC2A3, SLC3A2, SLC6A12, SLC6A8, SLC6A9, SLC7A11, SLC7A5, SLCO4C1, SMIM3, SNAI1, SNAPC1,
SOCS1, SOCS3, SPRY1, SPRY2, SPRY4, SPTB, ST6GALNAC6, STC2, STON1, SYPL2, TACC2, TARS1, TBC1D16, TEAD3, THAP10, TMEM68, TNF, TNFRSF12A, TOX, TOX2, TREML2, TRIB3, TRIM16, TRIP10, TSC22D3,
TSEN15, TUBE1, ULBP1, USP18, VASP, VEGFA, VSIG2, VWA7, VWF, WARS1, WHRN, XAF1, XBP1, XIRP1, YARS1, ZFP36L1, ZNF286A, ZNF598, ZYX

Study: GSE185519
